Gene set: SARS-BatSRBD_84Hour_23935999_GSE47960
Species: Homo sapiens
Database: Harmonizome dataset GEO Signatures of Differentially Expressed Genes for Viral Infections
Study: GSE47960
Link: http://www.ncbi.nlm.nih.gov/geo/query/acc.cgi?acc=GSE47960
Set type: virus perturbation
Association: gene-virus associations by differential expression of gene following viral infection
Measurement: gene expression by microarray

Increased expression (300):
ITGB1BP2, OR2A7, ZNF550, ADRB2, ZMYND15, MATCAP1, LOC401127, LYSMD2, DIP2B, AKR1E2, DIS3L2, ZNF558, H1-2, CPT1B, CHKB, PLAAT4, ABAT, WNT11, WDR5, LAT, ZNF862, LYPD6B, HES4, FBXO6, SCO2,
USF1, GSTT2, LIFR-AS1, RNF183, SRSF5, CCDC120, IRF9, FAM90A1, MAP3K13, SP140, SETD6, ZDHHC11, C19orf38, ING1, CSNK1A1, ST7L, ZNFX1, EXT1, MOCS3, IFI30, PCDHB14, MEF2D, PARP9, SLC25A38, PRICKLE4,
CD6, LAMB1, TNFAIP3, PARP14, UGCG, RHPN2, CAPN10, HLA-C, LOC440434, RHPN1-AS1, GALT, LOC100130713, LINC01558, PHC1, NPEPL1, SLC35A2, METTL3, NFKBIA, SUPT7L, ZC3H12A, GAS7, TMEM125, CCNP, FER1L4, RHCE,
AKAP7, UIMC1, MKNK1, CNIH2, RAD52, SAP30L, GSDMB, ATP6V0E2-AS1, SIK3, SERPING1, HERC2P2, NR2C2AP, ITIH4, SRSF6, STYK1, SPATS2L, TMEM234, HCP5, TRIB1, DHX58, EGLN3, SAMHD1, INO80D, SLC45A3, SMAD3,
EIF5, MIR29B2CHG, CHCHD5, KCNAB2, TDRD7, PVRIG, TMEM62, FAM167A, C1QTNF6, FCN3, RIPK3, ZNF75D, MUTYH, CHODL, FAN1, NSUN5, CCNL2, KDM5D, EMC6, METTL22, PARP10, PCGF1, TREX1, EHD4, HBE1,
CATSPER3, KMT5C, H3-3B, PAOX, ZNF668, CYP2D6, COL16A1, TAP2, ZNF211, ASH1L-AS1, FAM222A, MAP3K4, PSMB10, CLEC18B, GEMIN7, GPR107, CCDC149, SH3GLB2, MTRNR2L6, ARHGAP27P1, DTX3L, DNASE1L2, CPNE7, WDFY3, KDM1B,
ZNF750, HRH3, ST6GALNAC1, H3-5, PANK2, PSME2, RBM48, THSD1, IFI27L1, SNHG12, GLIPR2, BICDL2, OLMALINC, GALNT12, TYMP, DDX5, AKIP1, MRPS30, ERI3, HLA-G, FRY, KRT76, TRIM21, WHRN, SPATS2,
HEMK1, TAP1, UTP11, KIF17, MKS1, DUSP16, LOC149703, ZFYVE26, TBCCD1, LOC728743, RASSF4, MIS12, SOCS1, DUSP12, ATG16L1, H3C13, BIK, CHFR, NBL1, TLE6, CBX8, GPSM3, ZNF296, BAIAP2, SNHG15,
CTSS, CEP72, PCDHGC5, RFX5, FER1L5, NUDT15, TAFAZZIN, SHLD1, TNFRSF19, BIN3, SLC27A3, FUT8-AS1, AVIL, GFOD1, RBM26, SLC30A1, PGLYRP4, OPTN, TNFSF10, FRMD8P1, B2M, CCDC187, IP6K2, USP46-DT, DIMT1,
SLC25A42, CRIP3, THBS4, LOC100507217, MAP3K12, HLA-F, LEAP2, RBM8A, SLFN11, DAPK2, TBC1D3F, AHSA2P, PSORS1C1, PHGDH, DDX11, ABHD6, RIPOR2, JPX, ZDHHC1, TELO2, MT2A, MMP16, SPATA20, LOC202025, TUBB4B,
TRA2B, ATF6B, TEF, TRIM22, SLC37A1, ARHGAP4, HLA-H, CCT6A2P, NCOA7, PLEKHA4, NSMCE4A, SRCIN1, NEURL2, NOL12, SLC23A3, SLC7A5, CCNL1, NKX3-1, THOC6, SLC9A3-OT1, SHFL, ANKRD23, DISC1, SLC3A2, RGS20,
TRIM38, TRMT44, S1PR2, CASP9, MAP3K8, ZNF418, PILRB, MPP3, MRPL17, CCZ1B, GGA1, PQBP1, SLC6A14, ANKFY1, ZC3HAV1, ZBTB2, PNPT1, PILRA, TRIM44, NCDN, STAT2, PARP6, PRR13, ADCY7, DUSP22

Decreased expression (300):
ZNF599 MEIS2 KLHL23 LUC7L2 MKRN2 H3-3A UBE3A CCDC47 SDHAP2 SERINC3 MED1 NUP50 OST4 BRK1 ATP5F1E TOMM7 CEP85L NAPG TOMM6 ARPP19 RWDD1 SCRN3 PEX11A UQCRH TMEM33
TPT1 ADGRA3 PPCS CHCHD2 MYO1B LOC644656 PSMB5 FAM220A RPL15 BUB3 AP1S3 LOC100129406 BLOC1S5 ICAM3 PAGR1 MAGEH1 PPP2R5C RCN2 SYNJ2BP VTI1B RRAGD SAMM50 MCCD1 NME1 LRP6
MTAP NGLY1 CLPX MIGA1 SCGB3A1 STX12 DIABLO MBNL1 ATP5PD NEBL RPS27 PAWR ZCCHC7 IPO5 TOMM22 BMS1 ETF1 NDUFA11 YBEY C14orf119 RPL5 PAFAH1B2 ARPC2 SPTSSA GRPEL1
SHISA4 NDUFA1 TBL1XR1 RPL27A ATAD1 PPA2 WDSUB1 PET100 FAM133CP ALG9 ZNF77 FKBP14 FBXO21 PSMA7 RPL34 LINC00472 RNF34 FAHD1 HACD2 NUDT6 SRGAP2C SELENOF SSR1 ASAP1-IT1 LRIG2
SVOPL TXNL1 NUCKS1 MRPL45 ENSA MTPN ZNF35 RPS17 CDK19 TMEM147 SEC11C RPL14 DKFZP564C152 SBNO1 ZSWIM1 ZNF573 GCSH IGBP1 LOC641746 SNHG32 CELA3B SOS2 TFDP2 RPL27 NFYA
DORIP1 VMA22 ANKRD13A SDF2 PIP4P2 IDI2 ZMYM5 LOC493754 PPP2R5E GRPEL2 GCSHP3 ZNF292 DR1 PDE7A SLU7 TRIP12 VAMP3 TRAPPC3 HDGFL3 OSBPL8 SLF2 NBEAL1 ITPRID2 PHKB U2AF1
CDC40 PPP1R12A TRAK2 CEP63 GNAQ RNF7 KIAA0485 FBXO30 KIFBP MAIP1 DAP3 RPL11 PRMT2 ARHGEF10 PDE11A PDLIM5 BRD10 GALNT11 TGFBI C19orf53 TMEM181 UGGT2 TMEM183BP CUL4A SRSF8
SEC22C VKORC1 H4C12 TANC1 TMEM183A FAM204A PTP4A2 ASB8 SUMF1 RAB30 STK17B RAB13 ARPC5 ZYG11B NDUFS6 NUPR2 ARB2A ZBTB10 RPS19 USP48 SEC11A TTC19 KIAA1191 CBFB TMEM14C
NDUFB6 NAP1L4 PDCD2 PPIA ARHGAP5 REEP5 CCDC169 TAGLN2 ORMDL2 ARID5B VPS26C CLCN3 APMAP ARIH1 SMYD3 VDAC2 ZNF236 ENOPH1 ZNF563 FBXO33 TOMM5 IMMT FIS1 TIMMDC1 ZNF518B
SNU13 C15orf61 IMMP2L CSNK2A1 KCMF1 FAM169A RNF130 FAM162A SERGEF SUPT4H1 MPC2 TLCD5 NSMCE1 HNRNPC SWI5 FBXO11 RPS24 TAF7 BKGD FAU ZNF717 SWAP70 PPP1R3C RPL41 MED14
GSDME PGBD4 ZSCAN21 PPT1 VTI1A PRG3 PSMD5 TCFL5 MRPL43 NAA35 INTS4 COX16 STARD3NL PRDX4 ROCK1 RPLP2 SLC66A3 GLRX2 CACUL1 PMS2P4 AAK1 KIDINS220 TMEM205 AIMP2 CHCHD3
ZNHIT6 RERG SLC9A6 MED20 EIF4A2 SRPK1 LOC730102 ATP5F1A STT3B BCL10 SSH2 EPG5 TIMM8B GPRASP3 CLASP2 ZNHIT3 NDUFA6 GPCPD1 SLC49A4 DBR1 SERINC1 LOC729603 MRPS17 NDUFB9 NDUFC2
